Set: Carbamazepine_Hs 766T
Species: Homo sapiens
Database: Harmonizome dataset Tahoe Therapeutics Tahoe 100M Perturbation Atlas
Description: Carbamazepine perturbation in Hs 766T cell line (Tahoe Therapeutics)
Set type: drug perturbation
Association: gene-drug perturbation associations by differential expression of gene following drug perturbation
Measurement: gene expression by RNA-seq

Increased expression (100):
- FLNB (filamin B)
- MYOF (myoferlin)
- MYH9 (myosin heavy chain 9)
- FN1 (fibronectin 1)
- GPRC5A (G protein-coupled receptor class C group 5 member A)
- APLP2 (amyloid beta precursor like protein 2)
- CLU (clusterin)
- ENO1 (enolase 1)
- PLEC (plectin)
- MSN (moesin)
- FOXO1 (forkhead box O1)
- CEMIP (cell migration inducing hyaluronidase 1)
- FLNA (filamin A)
- ITGA2 (integrin subunit alpha 2)
- CTNND1 (catenin delta 1)
- EMP1 (epithelial membrane protein 1)
- LDHA (lactate dehydrogenase A)
- TGM2 (transglutaminase 2)
- VCL (vinculin)
- CD44 (CD44 molecule (IN blood group))
- PDLIM1 (PDZ and LIM domain 1)
- STC1 (stanniocalcin 1)
- HSP90AB1 (heat shock protein 90 alpha family class B member 1)
- MBNL1 (muscleblind like splicing regulator 1)
- ANKRD33B (ankyrin repeat domain 33B)
- NRG1 (neuregulin 1)
- KRT6A (keratin 6A)
- CUL4B (cullin 4B)
- LOXL2 (lysyl oxidase like 2)
- TMSB4X (thymosin beta 4 X-linked)
- ITGA6 (integrin subunit alpha 6)
- AKAP9 (A-kinase anchoring protein 9)
- PLAT (plasminogen activator, tissue type)
- OGA (O-GlcNAcase)
- EZR (ezrin)
- KTN1 (kinectin 1)
- BCL2L1 (BCL2 like 1)
- TPM3 (tropomyosin 3)
- DOCK5 (dedicator of cytokinesis 5)
- SEC31A (SEC31 homolog A, COPII component)
- MYO10 (myosin X)
- PGK1 (phosphoglycerate kinase 1)
- MCL1 (MCL1 apoptosis regulator, BCL2 family member)
- NCOR2 (nuclear receptor corepressor 2)
- ARRDC3 (arrestin domain containing 3)
- PPP1R15A (protein phosphatase 1 regulatory subunit 15A)
- COPB1 (coat protein complex I subunit beta 1)
- MINDY2 (MINDY lysine 48 deubiquitinase 2)
- SLC2A1 (solute carrier family 2 member 1)
- EPHA2 (EPH receptor A2)
- NAB1 (NGFI-A binding protein 1)
- LAMC1 (laminin subunit gamma 1)
- SMAD3 (SMAD family member 3)
- DSCAM (DS cell adhesion molecule)
- KMT2E (lysine methyltransferase 2E (inactive))
- DHRS3 (dehydrogenase/reductase 3)
- KRT17 (keratin 17)
- NCEH1 (neutral cholesterol ester hydrolase 1)
- SLC6A6 (solute carrier family 6 member 6)
- POLR2A (RNA polymerase II subunit A)
- LOC112694756 (uncharaterized LOC112694756)
- GOLGB1 (golgin B1)
- EEF2 (eukaryotic translation elongation factor 2)
- CAPRIN2 (caprin family member 2)
- PPFIBP1 (PPFIB scaffold protein 1)
- TNFRSF10D (TNF receptor superfamily member 10d)
- DUSP6 (dual specificity phosphatase 6)
- TINAGL1 (tubulointerstitial nephritis antigen like 1)
- LUZP1 (leucine zipper protein 1)
- NDRG1 (N-myc downstream regulated 1)
- PLK2 (polo like kinase 2)
- BHLHE40 (basic helix-loop-helix family member e40)
- EHF (ETS homologous factor)
- NR3C1 (nuclear receptor subfamily 3 group C member 1)
- SERINC3 (serine incorporator 3)
- NFAT5 (nuclear factor of activated T cells 5)
- RIN2 (Ras and Rab interactor 2)
- TSC22D1 (TSC22 domain family member 1)
- ANXA1 (annexin A1)
- ACBD3 (acyl-CoA binding domain containing 3)
- SWAP70 (switching B cell complex subunit SWAP70)
- OPTN (optineurin)
- HLA-E (major histocompatibility complex, class I, E)
- DSTN (destrin, actin depolymerizing factor)
- TLN1 (talin 1)
- JAG1 (jagged canonical Notch ligand 1)
- LIMA1 (LIM domain and actin binding 1)
- TNIP1 (TNFAIP3 interacting protein 1)
- PTPN1 (protein tyrosine phosphatase non-receptor type 1)
- NAMPT (nicotinamide phosphoribosyltransferase)
- BLCAP (BLCAP apoptosis inducing factor)
- ITSN1 (intersectin 1)
- NFATC2 (nuclear factor of activated T cells 2)
- ACTN4 (actinin alpha 4)
- RSRP1 (arginine and serine rich protein 1)
- SLC38A2 (solute carrier family 38 member 2)
- LNPEP (leucyl and cystinyl aminopeptidase)
- PTPN13 (protein tyrosine phosphatase non-receptor type 13)
- TMF1 (TATA element modulatory factor 1)
- HDLBP (high density lipoprotein binding protein)

Decreased expression (100):
- TIMP3 (TIMP metallopeptidase inhibitor 3)
- CD55 (CD55 molecule (Cromer blood group))
- MTSS1 (MTSS I-BAR domain containing 1)
- IL1RAPL1 (interleukin 1 receptor accessory protein like 1)
- SLC35F3 (solute carrier family 35 member F3)
- KCNMA1 (potassium calcium-activated channel subfamily M alpha 1)
- DPYD (dihydropyrimidine dehydrogenase)
- HERC4 (HECT and RLD domain containing E3 ubiquitin protein ligase 4)
- DDX60L (DExD/H-box 60 like)
- PDE4D (phosphodiesterase 4D)
- ANO1 (anoctamin 1)
- SULF2 (sulfatase 2)
- AHNAK (AHNAK nucleoprotein)
- ABI3BP (ABI family member 3 binding protein)
- INTS6 (integrator complex subunit 6)
- PALM2AKAP2 (PALM2 and AKAP2 fusion)
- NAV2 (neuron navigator 2)
- PTK2 (protein tyrosine kinase 2)
- BCAR3 (BCAR3 adaptor protein, NSP family member)
- HMGA2 (high mobility group AT-hook 2)
- RPS21 (ribosomal protein S21)
- LAMC2 (laminin subunit gamma 2)
- THSD4 (thrombospondin type 1 domain containing 4)
- RIGI (RNA sensor RIG-I)
- TPT1 (tumor protein, translationally-controlled 1)
- EIF4G3 (eukaryotic translation initiation factor 4 gamma 3)
- RPLP1 (ribosomal protein lateral stalk subunit P1)
- FUT8 (fucosyltransferase 8)
- PTMA (prothymosin alpha)
- ALCAM (activated leukocyte cell adhesion molecule)
- ADAMTS6 (ADAM metallopeptidase with thrombospondin type 1 motif 6)
- SOX5 (SRY-box transcription factor 5)
- RPS24 (ribosomal protein S24)
- ZC3HAV1 (zinc finger CCCH-type containing, antiviral 1)
- WSB1 (WD repeat and SOCS box containing 1)
- ZMYND8 (zinc finger MYND-type containing 8)
- ANKRD11 (ankyrin repeat domain 11)
- GNAS (GNAS complex locus)
- GBE1 (1,4-alpha-glucan branching enzyme 1)
- FAF1 (Fas associated factor 1)
- PSD3 (pleckstrin and Sec7 domain containing 3)
- RABGAP1L (RAB GTPase activating protein 1 like)
- IFI44L (interferon induced protein 44 like)
- FNDC3A (fibronectin type III domain containing 3A)
- CDH11 (cadherin 11)
- MBOAT2 (membrane bound glycerophospholipid O-acyltransferase 2)
- DDX17 (DEAD-box helicase 17)
- PODXL (podocalyxin like)
- EXOC4 (exocyst complex component 4)
- KLF12 (KLF transcription factor 12)
- HIVEP3 (HIVEP zinc finger 3)
- ARHGAP26 (Rho GTPase activating protein 26)
- MECOM (MDS1 and EVI1 complex locus)
- ARID4B (AT-rich interaction domain 4B)
- RPS8 (ribosomal protein S8)
- UTRN (utrophin)
- HSPA5 (heat shock protein family A (Hsp70) member 5)
- BRIP1 (BRCA1 interacting DNA helicase 1)
- INPP4B (inositol polyphosphate-4-phosphatase type II B)
- ASAP1 (ArfGAP with SH3 domain, ankyrin repeat and PH domain 1)
- DENND1A (DENN domain containing 1A)
- TNS3 (tensin 3)
- WARS1 (tryptophanyl-tRNA synthetase 1)
- HSPG2 (heparan sulfate proteoglycan 2)
- SMYD3 (SET and MYND domain containing 3)
- RPL34 (ribosomal protein L34)
- LAMA5 (laminin subunit alpha 5)
- CUX1 (cut like homeobox 1)
- RPLP2 (ribosomal protein lateral stalk subunit P2)
- RASAL2 (RAS protein activator like 2)
- RPS6 (ribosomal protein S6)
- NT5C2 (5'-nucleotidase, cytosolic II)
- LRP1B (LDL receptor related protein 1B)
- KIAA1549L (KIAA1549 like)
- GRB10 (growth factor receptor bound protein 10)
- VTI1A (vesicle transport through interaction with t-SNAREs 1A)
- SRPK2 (SRSF protein kinase 2)
- TMSB10 (thymosin beta 10)
- TRAPPC9 (trafficking protein particle complex subunit 9)
- WDFY2 (WD repeat and FYVE domain containing 2)
- RPL31 (ribosomal protein L31)
- RCOR1 (REST corepressor 1)
- CDK13 (cyclin dependent kinase 13)
- SPIDR (scaffold protein involved in DNA repair)
- RALY (RALY heterogeneous nuclear ribonucleoprotein)
- RPL26 (ribosomal protein L26)
- RPL35A (ribosomal protein L35a)
- PRSS23 (serine protease 23)
- IMMP2L (inner mitochondrial membrane peptidase subunit 2)
- RPS19 (ribosomal protein S19)
- GNB1 (G protein subunit beta 1)
- MARK3 (microtubule affinity regulating kinase 3)
- MCU (mitochondrial calcium uniporter)
- SLCO1B3-SLCO1B7 (SLCO1B3-SLCO1B7 readthrough)
- SYN3 (synapsin III)
- CTBP2 (C-terminal binding protein 2)
- HDAC9 (histone deacetylase 9)
- SP100 (SP100 nuclear body protein)
- EXT1 (exostosin glycosyltransferase 1)
- CNTNAP3 (contactin associated protein family member 3)
